VU 0364439
Homo sapiens, Enrichr library Proteomics Drug Atlas 2023

Set type: proteins whose abundance changes after treatment with a compound
Resource: https://www.nature.com/articles/s41587-022-01539-0

Up-regulated or higher (144):
ACTN3, ADCK5, ADGRA3, ALPK1, ANKS3, ARHGAP22, ARHGAP23, ARHGAP28, ARL15, ATP7B, AZGP1, B4GALNT1, BBS9, BCL9, C2CD3, CABLES1, CCN1, CHSY3, CHURC1, CILP2, CLCN2, CLUH, CNTLN, COX16, CPA4,
CR2, CTNNAL1, DHRS3, DOCK11, DONSON, DSCAM, DUSP7, EEF1A1, EFCAB7, EPOP, ERG28, FAM135A, FAM221A, FANCL, FAR2, FBXO46, FGFR2, FXR1, G2E3, GLI4, GNPTG, GPATCH3, GPR179, GSE1, H3C1,
HFM1, HIVEP2, HYKK, IER5L, IFFO2, IFT70B, IL10RB, ITGA6, JAG2, JPH1, KCTD21, KLF10, LACC1, LNX2, LRFN4, MARCHF7, MB21D2, MIEF2, MINDY2, MINDY4, MTF1, MTRF1L, NET1, NF1, NHEJ1,
NME4, OBSL1, PCLO, PDE8A, PEX7, PIM3, PIP, POF1B, PPP1R13B, PPP1R15B, PPTC7, PRIMPOL, PRKCG, PRMT6, PRR14, PSIP1, PTPN18, PTPN21, QTMAN, RAB30, RAP2C, RCAN3, RETSAT, RFNG, ROBO3,
RUBCN, SBF2, SIPA1L2, SLC2A13, SLC9B2, SMAD1, SOCS2, SON, SP4, SPIDR, STARD4, SUV39H1, SYTL3, TCHP, TEDC1, TESK1, TIFA, TMEM38B, TMEM64, TRAF3IP2, TRIM15, TRIM35, TSC22D2, USP27X, VMA21,
WNT10B, XIRP1, XIRP2, YAF2, ZBTB25, ZMYM6, ZNF124, ZNF185, ZNF226, ZNF444, ZNF587, ZNF639, ZNF669, ZNF696, ZNF746, ZNF76, ZNF814, ZRSR2, ZSWIM9

Down-regulated or lower (146):
- FABP6 (fatty acid binding protein 6)
- DAP (death associated protein)
- TNNC2 (troponin C2, fast skeletal type)
- FADS1 (fatty acid desaturase 1)
- POLR3K (RNA polymerase III subunit K)
- SRD5A3 (steroid 5 alpha-reductase 3)
- COA4 (cytochrome c oxidase assembly factor 4 homolog)
- ZNF526 (zinc finger protein 526)
- LYPLA2 (lysophospholipase 2)
- CREG1 (cellular repressor of E1A stimulated genes 1)
- NUCB1 (nucleobindin 1)
- ZYX (zyxin)
- HOXA9 (homeobox A9)
- S100A6 (S100 calcium binding protein A6)
- HECA (HECA ribonucleoprotein granule regulator)
- TOMM5 (translocase of outer mitochondrial membrane 5)
- MFSD8 (major facilitator superfamily domain containing 8)
- MED30 (mediator complex subunit 30)
- SF3B4 (splicing factor 3b subunit 4)
- CCDC112 (coiled-coil domain containing 112)
- ANKRD16 (ankyrin repeat domain 16)
- DBI (diazepam binding inhibitor, acyl-CoA binding protein)
- BID (BH3 interacting domain death agonist)
- CYTH3 (cytohesin 3)
- IP6K2 (inositol hexakisphosphate kinase 2)
- XRCC5 (X-ray repair cross complementing 5)
- BLOC1S2 (biogenesis of lysosomal organelles complex 1 subunit 2)
- CSRNP1 (cysteine and serine rich nuclear protein 1)
- PTTG1IP (PTTG1 interacting protein)
- JPT2 (Jupiter microtubule associated homolog 2)
- TIMM8A (translocase of inner mitochondrial membrane 8A)
- SKP1 (S-phase kinase associated protein 1)
- SRI (sorcin)
- SRSF9 (serine and arginine rich splicing factor 9)
- RBPJL (recombination signal binding protein for immunoglobulin kappa J region like)
- ADAM22 (ADAM metallopeptidase domain 22)
- FTL (ferritin light chain)
- GON7 (GON7 subunit of KEOPS complex)
- FKBPL (FKBP prolyl isomerase like)
- ADIRF (adipogenesis regulatory factor)
- TMSB10 (thymosin beta 10)
- STMN1 (stathmin 1)
- EPB41L1 (erythrocyte membrane protein band 4.1 like 1)
- FBXL15 (F-box and leucine rich repeat protein 15)
- CCDC102A (coiled-coil domain containing 102A)
- MSLN (mesothelin)
- NDUFS8 (NADH:ubiquinone oxidoreductase core subunit S8)
- SF1 (splicing factor 1)
- CFAP410 (cilia and flagella associated protein 410)
- ZFP64 (ZFP64 zinc finger protein)
- BAD (BCL2 associated agonist of cell death)
- SERAC1 (serine active site containing 1)
- ZNF175 (zinc finger protein 175)
- SPATA2 (spermatogenesis associated 2)
- CLTA (clathrin light chain A)
- CSTF2 (cleavage stimulation factor subunit 2)
- AAMDC (adipogenesis associated Mth938 domain containing)
- SIGIRR (single Ig and TIR domain containing)
- HYPK (huntingtin interacting protein K)
- ITGB1 (integrin subunit beta 1)
- CYB5A (cytochrome b5 type A)
- UBQLN1 (ubiquilin 1)
- CLASP2 (cytoplasmic linker associated protein 2)
- RAET1G (retinoic acid early transcript 1G)
- LRFN1 (leucine rich repeat and fibronectin type III domain containing 1)
- VSNL1 (visinin like 1)
- BAG3 (BAG cochaperone 3)
- OSBPL7 (oxysterol binding protein like 7)
- UQCRH (ubiquinol-cytochrome c reductase hinge protein)
- F13A1 (coagulation factor XIII A chain)
- NUP62 (nucleoporin 62)
- MAFF (MAF bZIP transcription factor F)
- FYRD1 (FYRN and FYRC domains INO80 complex interactor 1)
- SF3B5 (splicing factor 3b subunit 5)
- UNC80 (unc-80 subunit of NALCN channel complex)
- MIF (macrophage migration inhibitory factor)
- SYDE2 (synapse defective Rho GTPase homolog 2)
- ZGRF1 (zinc finger GRF-type containing 1)
- HINT2 (histidine triad nucleotide binding protein 2)
- ADPRH (ADP-ribosylarginine hydrolase)
- DOHH (deoxyhypusine hydroxylase)
- MXRA7 (matrix remodeling associated 7)
- CDC42EP3 (CDC42 effector protein 3)
- UBE2NL (ubiquitin conjugating enzyme E2 N like (gene/pseudogene))
- PIH1D1 (PIH1 domain containing 1)
- TMOD1 (tropomodulin 1)
- MYO3A (myosin IIIA)
- WDR20 (WD repeat domain 20)
- MBP (myelin basic protein)
- TSPAN15 (tetraspanin 15)
- GPS2 (G protein pathway suppressor 2)
- DOCK4 (dedicator of cytokinesis 4)
- YAP1 (Yes1 associated transcriptional regulator)
- PCSK9 (proprotein convertase subtilisin/kexin type 9)
- DCTN2 (dynactin subunit 2)
- MAST1 (microtubule associated serine/threonine kinase 1)
- COX5B (cytochrome c oxidase subunit 5B)
- NDUFS6 (NADH:ubiquinone oxidoreductase subunit S6)
- ATP5PF (ATP synthase peripheral stalk subunit F6)
- RPE (ribulose-5-phosphate-3-epimerase)
- PCBD2 (pterin-4 alpha-carbinolamine dehydratase 2)
- HEMK2 (HemK methyltransferase 2, ETF1 glutamine and histone H4 lysine)
- DNAH2 (dynein axonemal heavy chain 2)
- IFNGR1 (interferon gamma receptor 1)
- MYL6 (myosin light chain 6)
- RAD52 (RAD52 DNA repair protein)
- PCMTD1 (protein-L-isoaspartate (D-aspartate) O-methyltransferase domain containing 1)
- TRIML2 (tripartite motif family like 2)
- DDAH2 (DDAH family member 2, ADMA-independent)
- ZNF594 (zinc finger protein 594)
- TRMT2B (tRNA methyltransferase 2B)
- LGALS3 (galectin 3)
- MRPL12 (mitochondrial ribosomal protein L12)
- STMN2 (stathmin 2)
- PGLS (6-phosphogluconolactonase)
- PSMB9 (proteasome 20S subunit beta 9)
- GALT (galactose-1-phosphate uridylyltransferase)
- RTRAF (RNA transcription, translation and transport factor)
- KDF1 (keratinocyte differentiation factor 1)
- PLEKHJ1 (pleckstrin homology domain containing J1)
- PAQR7 (progestin and adipoQ receptor family member 7)
- RARA (retinoic acid receptor alpha)
- BANF1 (barrier to autointegration nuclear assembly factor 1)
- HGFAC (HGF activator)
- FKBP1A (FKBP prolyl isomerase 1A)
- ATG4D (autophagy related 4D cysteine peptidase)
- ZNF205 (zinc finger protein 205)
- CCDC90B (coiled-coil domain containing 90B)
- TIMM9 (translocase of inner mitochondrial membrane 9)
- PLEKHB2 (pleckstrin homology domain containing B2)
- PSAP (prosaposin)
- SH3RF2 (SH3 domain containing ring finger 2)
- MTPN (myotrophin)
- LRRC46 (leucine rich repeat containing 46)
- LGALS1 (galectin 1)
- XTBD1 (XRN2 binding domain containing 1)
- FGA (fibrinogen alpha chain)
- NPHP3 (nephrocystin 3)
- NDUFAB1 (NADH:ubiquinone oxidoreductase subunit AB1)
- COMMD5 (COMM domain containing 5)
- CHCHD4 (coiled-coil-helix-coiled-coil-helix domain containing 4)
- GPANK1 (G-patch domain and ankyrin repeats 1)
- GATC (glutamyl-tRNA amidotransferase subunit C)
- AMOT (angiomotin)
- CYP4F22 (cytochrome P450 family 4 subfamily F member 22)
- LRP11 (LDL receptor related protein 11)
